ANTI IGM
Mus musculus, PTMsigDB

Category: sites that change under a treatment, curated by PhosphoSitePlus

Proteins with sites that go up (8):
- Creb1 (cAMP responsive element binding protein 1): S133 up; PMID 15138267, 10679065
- Mapk3 (mitogen-activated protein kinase 3): T203 up; Y205 up; PMID 19896393, 20226693
- Cd19 (CD19 antigen): Y493 up; Y522 up; PMID 12387743, 20101619, 19896393
- Akt1 (Akt serine/threonine kinase 1): S473 up; PMID 19896393, 20226693
- Syk (spleen tyrosine kinase): Y130 up; Y317 up; Y342 up; Y346 up; PMID 9820500, 18689684, 12077122, 20226693
- Mapk14 (mitogen-activated protein kinase 14): T180 up; Y182 up; PMID 15735648, 10679065, 20226693
- Cd79a (CD79A antigen (immunoglobulin-associated alpha)): Y204 up; PMID 11909947, 11449366
- Mapk1 (mitogen-activated protein kinase 1): T183 up; Y185 up; PMID 19896393, 20226693
